Gene set: LE-135
Species: Homo sapiens
Database: Enrichr library LINCS L1000 Chem Pert Consensus Sigs
Set type: genes differentially expressed after treatment with a drug or compound
Resource: https://maayanlab.cloud/sigcom-lincs/#/Download

Up-regulated or higher (247):
AADAC, ABCC4, ADGRG2, ADORA2B, AHSG, ALB, AMIGO2, ANKRD10, AOX1, APOH, APPBP2, ARFGAP3, ARG1, ARHGDIB, ASNS, ASS1, ATP2B1, BBX, BCAT1, BCHE, BCL10, BGN, BIRC3, BNIP3L, C1RL,
C2CD2, CALHM2, CALML5, CAMK2N1, CASP3, CCL20, CCNG2, CD200, CD55, CDH2, CDK17, CDK7, CDO1, CEACAM5, CEACAM7, CEMIP, CFI, CHAC1, CHD1, CHIC2, CKAP4, CNIH4, COL6A1, CP, CRABP1,
CREB3L1, CTH, CXCL1, CXCL5, CXCL6, CXCL8, DCHS1, DCP2, DDIT4, DEFB1, DKK1, DLK1, DNAJC12, DPYSL2, DUSP6, DZIP1, EFHD2, EGR3, EIF5A, EMX2, ETNK1, F2R, F2RL1, F5, FABP1,
FABP5, FAM114A1, FAR2, FCGBP, FGB, FKBP11, FMO5, FOXG1, FXYD5, G0S2, GFPT1, GLIPR1, GLRX, GNAS, GNE, GNG12, GOLT1B, GREM1, HAL, HECA, HERPUD1, HGF, HHEX, HMGA2, HMOX1,
HSPA13, IER3, IFITM1, IFNGR1, IGFBP1, IL1R1, IL6ST, INHBE, INPP1, ITIH2, JAM3, JMJD6, KCNK1, KDELR3, KHDC4, KLHL23, KRT23, KYNU, LCK, LCN2, LDLRAD4, LIMS1, LMO2, LPGAT1, LSP1,
LXN, LYZ, MANSC1, MAP4K4, MCUB, MGLL, MICAL2, MKNK2, MMP7, MOB4, MT1F, MT1G, MT1H, MXRA7, MYO6, NMU, NNMT, NOTCH2NLA, NPAS2, NPTX2, NPY1R, NT5E, NUP43, OSBPL8, PBX1,
PCK1, PDGFA, PDGFRA, PHACTR2, PHGDH, PHLDA2, PI3, PLA2G2A, PLAT, PLCB1, PLIN2, PLSCR4, PLXNC1, PPM1A, PRKCA, PROM1, PSAT1, PTGIS, PTX3, QPCT, RAP2A, RAPGEF5, RARRES1, RASA1, RASSF2,
RGS17, RHOBTB3, RNF103, S100P, SACS, SAMD4A, SCGB1D2, SCGB2A1, SCNN1A, SEC23A, SEC24A, SEC24D, SELE, SERPINA3, SERPINA5, SERPINA7, SERPINB9, SFXN3, SGCE, SGK1, SH2B3, SLC12A2, SLC1A1, SLC2A10, SLC30A1,
SLC38A1, SLC38A2, SLC39A14, SMAD3, SMURF2, SOS2, SPAST, SPON2, SPRY1, SPRY2, SPRY4, STAR, STC1, SUCO, SYT1, TCIM, TCN1, TF, TFPI, TFPI2, TM4SF1, TMEM158, TMEM165, TMX4, TNFAIP2,
TNFAIP6, TNFRSF10B, TNFRSF11B, TNFRSF1A, TRAK2, TRIB2, TSPAN5, TXNRD1, UGCG, UGDH, UGT2B28, UGT2B4, VCAM1, WIPI1, WT1, WWTR1, YES1, ZBTB20, ZFAND6, ZFP36L1, ZFPM2, ZMIZ1

Down-regulated or lower (243):
ABCA3, ABCB6, ABCF3, ACACA, ACKR3, ACO2, ACOT7, AGRN, AHNAK2, ALOX15B, AMDHD2, ANOS1, AP1B1, APTX, AQP3, ARFGAP2, ARID5B, ARPP19, ASCC2, ATF3, AUTS2, BAG1, BAMBI, BANF1, BCAT2,
BCR, BCS1L, BHLHE40, BSCL2, CA2, CADM1, CAPN3, CCL4, CDC20, CDC6, CDH1, CDK5RAP3, CELSR1, CFD, CGA, CHGB, CHKB, CIAO3, CIT, CKB, CLCA2, CLIC3, COA3, COG4, COL11A1,
CPA3, CPSF1, CRELD2, CRLF1, CTSV, CXCL14, CYB5A, CYB5R1, CYP1A1, CYP1B1, CYP4B1, CYREN, DBI, DDX42, DGCR2, DHCR24, DNAJB2, DNAJC11, DNTTIP2, DSP, ECHDC3, EFEMP1, EFNB2, ELMO3, ENPP2,
EPCAM, ERAP2, ERBB4, ERLIN2, ERMP1, ESRP2, F3, FANCG, FASN, FBLN1, FGFR3, FLNA, FLRT3, FOCAD, FOSB, FOSL2, GADD45B, GALC, GALNT11, GGT1, GLUL, GPER1, GPI, GPNMB, GRWD1,
GYS1, HAUS4, HCFC1R1, HDDC2, HEXA, HEY1, HLA-DQA1, HMGB3, HOXC10, HSD17B8, HSPA5, HUWE1, HYOU1, IDH2, IFIT1, IMPDH2, ITGB4, KAT2A, KCNAB2, KIF20A, KLHL9, KRT16, KRT17, KRT7, L1CAM,
LAMP3, LGALS3BP, LIG1, LIMK2, LPL, LRP2, LRPPRC, LRRN3, LUM, MAFB, MAN2C1, MAOA, MATN2, MBOAT7, MCM10, MCM3, MED24, MEIS2, MPP1, MRPL40, MRPS2, MSL1, MSRB2, MTCL1, MTHFD1,
MYOF, NAT10, NAXD, NDNF, NDUFAF3, NEBL, NEFH, NFIL3, NFX1, NHERF1, NPR3, NUCB1, NUDT9, OBSL1, OLFML2A, OXA1L, PABPC4, PCDH9, PER3, PFKM, PGC, PI4KA, PIEZO1, PILRB, PLXNA2,
POLD1, POSTN, PPDPF, PPL, PPP1R15A, PPP1R1A, PRMT1, PRODH, PSMC5, PSMD3, PTP4A3, QDPR, RBM6, RGCC, RHOB, RHOD, RNF167, RNPEP, RPL10, RRS1, RUVBL2, S100A10, S100A8, S100B, SCG2,
SDC1, SESN1, SFRP4, SFTPA2, SFTPB, SFTPC, SFTPD, SLC25A11, SLC2A3, SLC35B1, SMAD6, SMYD3, SORD, SPAG5, SPG11, SPTAN1, SSBP2, STMN2, SUPV3L1, TBCE, TECR, TENM3, TENT5A, TGFB3, TMEM14A,
TMEM164, TMEM97, TPD52, TRAP1, TREM1, TRIP13, TSC22D3, TUBB3, TUBB4B, TUG1, TWIST1, UBAP2, UNC13B, XPC, XRCC6, ZDHHC11, ZNF274, ZNF692
